Atorvastatin-2.5 mg/kg in Corn Oil-Rat-Liver-0.25d
Rattus norvegicus, Enrichr library DrugMatrix

Set type: genes differentially expressed in rat or human cells and tissues after a compound
Resource: https://ntp.niehs.nih.gov/drugmatrix/

Up-regulated or higher (284):
Abhd2 Acadl Acadm Acads Adtrp Agt Ak3 Akr1c14 Amacr Ang Ap2b1 Ap2m1 Apc Apcs Apoe Armc10 Arrdc2 Asgr2 Atp5pb Atp6ap2 Atp6v0b Avpr1a Babam2 Bri3 Btf3
Bzw1 C1qbp C1qc C3 C9 Capn15 Cbs Ccdc86 Ccng1 Cd302 Cd74 Cdo1 Cdv3l1 Ces1c Cfi Chac1 Cnn3 Cnppd1 Commd5 Copb2 Cops2 Cox7b Cpq Cpt2 Creg1
Cyp1a2 Cyp2c6 Cyp2e1 Dclre1a Dcxr Ddx24 Degs1 Dio1 Dmgdh Dohh Dpys Ebp Echs1 Eef1b2 Eef1e1 Eif2s1 Eif2s2 Eif3g Eif3h Eif4a1 Eif4ebp1 Enpp2 Exosc5 F5 Fmo3
Foxn3 G0s2 Gabarap Gar1 Gars1 Gdi2 Ghdc Glod5 Glyatl2 Gnb1 Gne Gys2 Hacl1 Hadh Hal Hao2 Havcr1 Hdip1 Herpud1 Hexa Hmgcr Hp Hpn Hrg Hsbp1
Hsd17b2 Hspa8 Hspb3 Hspb8 Hspe1 Iah1 Iars1 Ibsp Icam1 Idi1 Ifrd2 Il1rap Ilk Isyna1 Itih3 Itih4 Itpa Jade1 Jagn1 Katnbl1 Kcna2 Klkb1 Kti12 Lage3 Lamp1
Lcat Ldlr Mapk14 Marf1 Mat2b Mbl1 Mgat3 Mgst1 Mrpl9 Mrps35 Mrps5 Msmo1 Mst1 Mtarc1 Mtch2 Myd88 Naxe Ncl-ps1 Ncln Ndufb5 Ndufb7 Nedd4 Net1 Nifk Nit2
Nme2 Nme3 Nob1 Npc2 Npm1 Nptxr Nr0b2 Nr1i2 Nsa2 Nsun2 Nudt4 Nupr1 Olig1 Orm1 Osbpl9 P4ha2 P4hb Pabir1 Pah Pcmtd2 Peli1 Pemt Perp Pfdn1 Pfkfb1
Pgap6 Pgrmc1 Pigr Pip5k1c Pitpnb Pkp2 Plau Plbd2 Plg Plin3 Plpp2 Pnpla2 Polr2i Pon1 Prdx4 Prkd3 Ptgis Rack1 Rai14 Ran Ranbp1 Rbis Rbm25l1 Rbp1 RGD1561181
RGD1563521 Rheb Rida Rnf130 Rpl10 Rpl10a Rpl18 Rpl23 Rpl39 Rpl6 Rps15 Rps17 Rps19 Rps20 Rps6 Rpsa Rrp7a Sars1 Sdf2l1 Sds Sec11c Selenbp1 Sephs2 Serf2 Serpina11
Serpina3c Serpina3m Serpina3n Serpind1 Serping1 Serpini2 Slc25a30 Slc27a2 Slc2a2 Slc3a2 Slc40a1 Slk Smad5 Snw1 Sod1 Sparc Spon2 Spp2 Srm Stard10 Sult2a1 Syt11 Tardbp Tcp1 Timm10
Timm13 Timm8a1 Tm4sf4 Tmem126a Tmem147 Tmem205 Tmem223 Tmem256 Tnfrsf9 Tp53i13 Tram1 Trim28 Trir Trnt1 Tusc3 Txndc15 Tyrobp Ube2f Ubqln1 Ubr7 Ugp2 Ugt2b15 Ung Urah Use1
Uso1 Usp3 Utp3 Vkorc1 Vps33b Vps51 Wdr12 Yars1 Zfand6

Down-regulated or lower (316):
Abcb11, Abcb6, Abcc6, Abhd14b, Acaa2, Acadvl, Acly, Acox2, Acp2, Acta2, Adamts1, Adh4, Adi1, Adora3, Agpat2, Ahcy, Akap4, Akr1a1, Akr1d1, Akr7a3, Alb, Aldh3a2, Aldh6a1, Amfr, Ammecr1l,
Ampd2, Anapc5, Anp32a, Apoa1, Apoa2, Apoa5, Apoc1, Arap1, Arf4, Arhgef19, Atosa, Atp5f1c, Azgp1, Baat, Bach1, Bckdhb, Bkgd, Bmal1, Btg2, C2, C4bpa, C4bpb, C5l1, Ca3, Ca5a,
Carhsp1, Ccdc47, Ccl6, Cd14, Cd63, Cdc50a, Cdh1, Cdh17, Cdkn1a, Cela1, Cept1, Ces1e, CES5, Chmp5, Chpt1, Cideb, Cisd3, Clp1, Clpp, Clpx, Cmbl, Comt, Cops6, Cops9, Cox18,
Cpb2, Crat, Crem, Crot, Csrp1, Cth, Cul3, Cxcl12, Cyb5a, Cycs, Cyp2a2, Cyp2c11, Cyp2c22, Cyp2f4, Cyp3a18, Cyp3a23-3a1, Cyp7a1, Cyp8b1, Ddc, Decr1, Depp1, Desi2, Dgat2, Dhrs3, Dhtkd1,
Dlc1, Dnaaf9, Dnase1l3, Dnpep, Dram2, Ebpl, Ece1, Echdc1, Ehhadh, Ei24, Enpep, Enpp3, Ephx1, Etfb, Ethe1, F10, Fabp1, Fabp7, Fads1, Fads2, Fam162a, Fasn, Fbxo9, Fgb, Fh,
Fmo1, Fth1, G6pc1, Gadd45a, Gamt, Gbe1, Gchfr, Gck, Gckr, Gclm, Gjb1, Gk, Gnmt, Grhpr, Grpel1, Gsap, Gsr, Gsta2, Gstm1, Gstt3, Gucy1b2, Guk1, Haao, Hand1, Helz2,
Hhex, Hmga2, Hnrnpm, Hsd17b10, Hsd17b6, HSD3B, Hspa5, Id2, Ier2, Irf2bpl, Isca2, Kdelr2, Kynu, Larp4b, Larp7, Ldha, Ldhal1, Lhfpl3, Lhpp, Litaf, LOC100125365, LOC120101643, LOC302085, LOC498277, LOC685548,
Lrp1, Lrpprc, Lypla1, Maob, Map2k5, Marchf6, Mat1a, Mdh1, Mdh2, Me1, Mfsd2a, Mgat4b, Mgmt, Mif, Mrpl27, Mrps25, Mxd4, Ndufa10l1, Ndufa5, Ndufb8, Ndufs2, Nedd8, Nfe2l2, Nfib, Ninj1,
Nipsnap3a, Nlgn2, Nlrp6, Notch2, Nr1h3, Nr1h4, Nrep, Nsdhl, Nt5e, Optn, Osgin1, Pbld1, Pck1, Pdia3, Pecr, Pgk1, Pgrmc2, Pkdcc, Plekhb1, Pmvk, Pnrc1, Polg2, Popdc2, Ppa1, Prdx1,
Prelid1, Proc, Prodh1, Prph, Psmb3, Psmb9, Psmd11, Psmd2, Psme1, Pts, Pttg1ip, Pyroxd2, Rab17, Rcbtb2, Rcl1, Rdh5, Rdh7, Retsat, RGD1564906, RGD1565157, Rnd2, Rnf8, Rnls, Rpl12, Rpl35a,
Rraga, Rxrg, Sdc2, Sdhb, Sdhd, Selenof, Selenop, Septin9, Serp1, Serpina10, Sert1, Sigmar1, Slc10a1, Slc16a1, Slc22a18, Slc22a7, Slc25a25, Slc2a5, Slc34a2, Slc37a4, Slc38a3, Slc39a4, Smco4, Smpd1, Smpdl3a,
Snrpel1, Sod2, Srsf5, Stac3, Stbd1, Sult1a1, SULT1C1, Sult1e1, Swi5, Tacr1, Tars1, Tbca, Tcea3, Timm23, Tmed9, Tmem176a, Tmt1a, Tob2, Tpt1, Tsc22d1, Tsc22d3, Tspan31, Tst, Ttc13, Tubb4b,
Txnip, Ugdh, UGT1A6, Upb1, Uqcc2, Usp18, Vmp1, Vtn, Wbp1l, Wfdc2, Xirp1, Yipf1, Zfp354a, Zfp36, Zfp36l1, Znrf1
